Organism: Homo sapiens
Source: Harmonizome dataset LINCS L1000 CMAP CRISPR Knockout Consensus Signatures
Set type: gene perturbation
Association: gene-gene associations by differential expression of gene A following perturbation of gene B
Measurement: gene expression by L1000 assay

Increased expression (249):
RPS4Y1, MAP7, CASP2, NOTCH2NLA, BAMBI, COL11A1, HSPB1, LIMS1, VCAM1, SCARB2, IL18, EIF1AY, SPINK2, DCBLD2, NNMT, EZR, DUSP10, GAPDH, PLK2, DNM1L, TUBB6, CNPY3, EIF2S3, PLAAT3, GUSBP3,
RFX5, EFR3A, SLC35D1, MYOF, ZBTB38, C21orf91, TYMS, PHACTR2, PCLAF, HOXB2, WASL, SLC34A2, GATA2, SMAD7, SCGB1A1, UGCG, CKS2, NAA15, NNT, GNA11, BAD, TPSAB1, BIK, ARPP19, BPIFA1,
SCAF4, WFDC2, USP32P2, QDPR, MRPL12, GTF2I, ARID4B, CXCL8, ST6GALNAC5, TPD52L1, TIMM17A, SEL1L3, KRAS, CCDC85B, OSBPL10, GSN, EGR1, GPR88, TIMP3, SFTPB, SPATS2L, RNF128, ENC1, ARMCX3, CTSH,
ABCC4, GNG10, COXFA4, PPP4R3A, SH3BP4, PIEZO2, GPRC5B, LSM5, KLF6, SEPTIN11, NUTF2, MAPK1, IFT25, PPP1R15A, FBXO2, CPA3, NDUFB2, PPA1, MVP, DMAC2L, MDM4, AIM2, FNDC3B, PERP, PMP22,
CLTA, NPY, BTG3, ELP1, MCL1, MET, USP9Y, INPP4B, DNAJA3, DNAJA1, TXNDC9, CADM1, HDAC9, TMEM259, KDM5D, RAB21, SPATA20, CXCL2, CAPN2, ATP5F1E, PFDN4, ANKRD28, H2BC5, METTL5, ZNF394,
LAPTM4B, TPRKB, ABHD17B, SPR, PLA1A, MAN2A1, KRT7, MGAT2, NUSAP1, SLC26A2, ODAM, UXT, RPS6KA3, UBE2H, ANTXR1, SULT1C2, CCDC88A, TBX2, PRB4, LGR5, MOB4, PHYH, SCAF11, GRB10, DDX42,
MAD2L1, RHOB, CST3, FTH1, CD63, WT1, NPIPB3, DAB2, ARL5A, IL6R, MRPL9, GRHPR, YWHAH, UPK1B, RC3H2, NDUFB6, CXCL11, TNFSF10, DAAM2, LSM8, CA12, CHPT1, PLP2, NCDN, IFI6,
COCH, GADD45A, NRGN, ARPP21, NR4A2, TNFRSF10B, ACSL1, GRB2, ATP8B4, S100A10, SPON1, UFC1, PDZK1, STK39, SNAP29, TBL1XR1, ATXN7, ARL6IP5, KMT5B, MTX2, SFTPC, MED13, SIK1, ATP5MG, TUBA1A,
SERPINH1, MRPS33, PRSS21, ZNF124, HSPE1, NUDT9, RNF115, PSD4, SPIB, KCNJ15, HMG20B, SSX1, CLCN4, PRKAR1A, TMEM158, FAIM, PTER, MAGEB2, HSPA1A, CCL2, HMGN3, TMEM144, BBIP1, HIPK3, PENK,
PLEKHB2, NME1, MSLN, TENM3, TENT5A, HDDC2, ID2, ANKRD36, TEX10, ITGAV, BAZ2B, PDCD6, SLC38A6, RNPS1, TMBIM4, CD151, HOXB6, CBX1, SOD1, ALDH8A1, SNAPC3, BHMT2, ATP5ME, NEU1

Decreased expression (250):
CXCL12, S100A7, SSBP2, PI3, RNF167, CRABP2, H1-0, XIC, NLGN4X, LGALS13, ACTG2, IGFBP5, S100A8, S100A9, PXDN, SLC5A6, SFRP1, KRT1, AKR1B10, TSPAN7, TNS1, S100P, MAL, FCGBP, GATM,
OPHN1, CIAO3, DPYD, CDH1, KRT5, PADI2, RFC5, SLC4A4, DCXR, DNTT, SDC1, SORBS1, PDGFRA, UBR7, LTF, SPINK5, DHRS3, IDH2, TADA2A, PDIA3, TIMM17B, PEG3, MKNK2, AK4, CSTA,
FST, SPRR3, FZD6, CAV1, SALL2, PAPSS2, DCHS1, TSPAN8, TCEAL2, COL14A1, IGFBP4, SLC7A7, FABP5, TMEM45A, CRNN, BAX, KRT15, VTCN1, PLN, GBP1, CALML3, FBP1, ARRB2, MDK, LPAR6,
ABCG2, GRAMD1C, ALDOC, IGLL1, DLST, CD93, SYBU, LY6D, IFITM1, ANK2, ANPEP, CHST15, DPEP1, CEBPA, SERINC5, CTDSPL, IL2RG, DES, COL1A2, PCCB, IFI16, CRELD2, ALB, RCBTB2, LAPTM5,
OLFML3, ALDOA, XPO7, TUBB2B, RPS6KA2, CSGALNACT1, CEACAM7, ID4, MT1H, S100A12, CLDN8, SPARCL1, LMOD1, MPO, FCGRT, MT2A, LYPD3, MGLL, CCN5, WLS, PDLIM3, HPGD, PRKACA, PRUNE2, PBX1,
PTN, SLC7A5, KCNMB1, PLPP3, THBD, GPX2, ACKR3, MTMR11, LTA4H, ERAP2, RAD23B, NRN1, ALDOB, NBEAL2, SPINT2, TRAF4, STOM, PER3, ABCA8, GSTA4, AKAP12, TARP, MAGI2, PLXNB2, NCAM1,
NID2, FXYD6, BLNK, IFRD2, COQ8A, NELL2, ZFP36L1, EMP1, PTPRN2, EDN3, ECM2, SRC, CYRIA, SERPINB4, TNFRSF1B, SFRP4, CD9, TRMT5, WNT5A, PLCB3, BMP2, PDGFRL, AZGP1, EMD, MXI1,
STON1, LAMP1, GREM1, SPRED2, NELL1, DLK1, ALDH3B2, ADGRG1, SLC27A3, GPM6B, FGFBP1, APOA2, TSPYL5, CPE, COLEC12, ADGRL4, OGN, PTGER3, LIG1, FKBP10, KDM3A, SLPI, DDR2, LRP1, CTSK,
MT1HL1, RHCG, FMO2, CNN1, KLK12, G0S2, BMP4, FAM234B, TBXA2R, LCN2, PDE8B, CLIP2, SYNM, PDIA6, AQP9, CA2, CEACAM1, CYFIP2, CEP15, ATP10B, TNIP1, KLK13, ALDH3A1, VPREB1, STAT5A,
EPHB4, PGAP3, WASF2, TUBA4A, LTBP1, PTCH1, TRIP10, MSN, GPC3, CIRBP, GAS1, TFRC, LCP1, PIM1, SERPINB9, HOPX, ENO1, KRT2, ITM2C, CES1, MCF2L, PTPRZ1, C5AR1, H2AC6, CCNB2

Set: EDN1
endothelin 1. The protein encoded by this gene is proteolytically processed to release a secreted peptide termed endothelin 1. This peptide is a potent vasoconstrictor and is produced by vascular endothelial cells. Endothelin 1 also can affect the central nervous system. Two transcript variants encoding different isoforms have been found for this gene. [provided by RefSeq, Nov 2009] (NCBI Entrez Gene Database, 1906)
Link: https://ncbi.nlm.nih.gov/gene/1906
